# CPC009 HA1E 6H-BRD-A60784279-10.0

Organism: Homo sapiens
Source: Enrichr library LINCS L1000 Chem Pert
Set type: genes differentially expressed after treatment with a drug or compound
Resource: https://clue.io/

Up-regulated or higher (39):
RFPL2, LDLRAP1, PNOC, MAP4K5, AKR7A3, IFI44L, MAGOHB, ALG8, BRD3OS, TRPM3, KRT31, ABI2, EID1, CCDC25, RIMS2, PRY, ZNF10, PODXL, PPP3R1, LMX1B, LILRB3, AAK1, SLC29A1, NFIB, PPP1R9A,
SLC30A10, FAH, ARHGAP35, IGHM, HSPH1, PTK2B, SLC27A3, EIF4B, DNTTIP2, RFX1, C6orf62, PLXDC1, PLXNA1, ACSF2

Down-regulated or lower (32):
ADAR, ADAMTS7, ATXN7L1, AIMP2, FXYD5, CIB2, CD68, ELK4, SNHG20, GNB1L, KCTD5, MYBL2, AK2, ARHGEF17, CFAP298, FPGS, ASIC2, CREBZF, PLSCR1, SMAD3, CLOCK, CLDN7, CREBBP, ADRA1A, CD47,
PPP1R17, DYRK1B, DRAM1, TRAM2, ATP2B1, IL16, FOSL1
